Organism: Homo sapiens
Source: Harmonizome dataset LINCS L1000 CMAP Chemical Perturbation Consensus Signatures
Set type: small molecule perturbation
Association: gene-small molecule associations by differential expression of gene following small molecule perturbation
Measurement: gene expression by L1000 assay

Increased expression (1):
P4HTM

Set: sulfadimethoxine
